Genes Down-Regulated In Expression In 12 Mon YAC128 HD Mice GSE18551
Homo sapiens, Enrichr library HDSigDB Human 2021

Study: GSE18551
Set type: gene signatures collected for Huntington's disease research
Resource: https://www.hdinhd.org/

Genes (110):
- UBE3A (ubiquitin protein ligase E3A)
- IFNA2 (interferon alpha 2)
- UTY (ubiquitously transcribed tetratricopeptide repeat containing, Y-linked)
- ACTN2 (actinin alpha 2)
- C1QTNF12 (C1q and TNF related 12)
- TBL1Y (transducin beta like 1 Y-linked)
- FRAS1 (Fraser extracellular matrix complex subunit 1)
- KDM6A (lysine demethylase 6A)
- ANKRD52 (ankyrin repeat domain 52)
- DMTF1 (cyclin D binding myb like transcription factor 1)
- COQ8A (coenzyme Q8A)
- MAP1LC3B2 (microtubule associated protein 1 light chain 3 beta 2)
- ELMOD3 (ELMO domain containing 3)
- LIMCH1 (LIM and calponin homology domains 1)
- IFNA13 (interferon alpha 13)
- IFNA16 (interferon alpha 16)
- INTS6 (integrator complex subunit 6)
- GGNBP2 (gametogenetin binding protein 2)
- URM1 (ubiquitin related modifier 1)
- NTM (neurotrimin)
- IFNA4 (interferon alpha 4)
- PKP2 (plakophilin 2)
- GABPB2 (GA binding protein transcription factor subunit beta 2)
- RIC3 (RIC3 acetylcholine receptor chaperone)
- MPHOSPH9 (M-phase phosphoprotein 9)
- MAPK6 (mitogen-activated protein kinase 6)
- FASTKD1 (FASTK mitochondrial RNA regulator 1)
- RNF20 (ring finger protein 20)
- IFNA5 (interferon alpha 5)
- NCOA7 (nuclear receptor coactivator 7)
- IL17RC (interleukin 17 receptor C)
- DDIT4L (DNA damage inducible transcript 4 like)
- TIMP4 (TIMP metallopeptidase inhibitor 4)
- FANCM (FA complementation group M)
- TOMM70 (translocase of outer mitochondrial membrane 70)
- SPIRE1 (spire type actin nucleation factor 1)
- IFNA6 (interferon alpha 6)
- GRIK2 (glutamate ionotropic receptor kainate type subunit 2)
- NOP56 (NOP56 ribonucleoprotein)
- EPYC (epiphycan)
- BIRC6 (baculoviral IAP repeat containing 6)
- SIAH1 (siah E3 ubiquitin protein ligase 1)
- ZW10 (zw10 kinetochore protein)
- ENOX1 (ecto-NOX disulfide-thiol exchanger 1)
- RIC8A (RIC8 guanine nucleotide exchange factor A)
- CCL19 (C-C motif chemokine ligand 19)
- SMAD1 (SMAD family member 1)
- NPAS2 (neuronal PAS domain protein 2)
- IFNA14 (interferon alpha 14)
- H1-2 (H1.2 linker histone, cluster member)
- AKAP10 (A-kinase anchoring protein 10)
- RALGAPA1 (Ral GTPase activating protein catalytic subunit alpha 1)
- ZNF436 (zinc finger protein 436)
- THOC1 (THO complex subunit 1)
- DCLK1 (doublecortin like kinase 1)
- RABGAP1L (RAB GTPase activating protein 1 like)
- CATSPERE (catsper channel auxiliary subunit epsilon)
- IFNA8 (interferon alpha 8)
- CACUL1 (CDK2 associated cullin domain 1)
- ACKR4 (atypical chemokine receptor 4)
- ZMIZ1 (zinc finger MIZ-type containing 1)
- PCNX1 (pecanex 1)
- RFX4 (regulatory factor X4)
- GNL2 (G protein nucleolar 2)
- SLC1A2 (solute carrier family 1 member 2)
- IFNA10 (interferon alpha 10)
- GLIPR1 (GLI pathogenesis related 1)
- GRIA1 (glutamate ionotropic receptor AMPA type subunit 1)
- IFNA17 (interferon alpha 17)
- LINS1 (lines homolog 1)
- ARG2 (arginase 2)
- SMOX (spermine oxidase)
- IFNA1 (interferon alpha 1)
- SBK1 (SH3 domain binding kinase 1)
- CLDND1 (claudin domain containing 1)
- PLXND1 (plexin D1)
- MAP1LC3B (microtubule associated protein 1 light chain 3 beta)
- SCAF8 (SR-related CTD associated factor 8)
- CPLANE1 (ciliogenesis and planar polarity effector complex subunit 1)
- IFNA7 (interferon alpha 7)
- HSD17B10 (hydroxysteroid 17-beta dehydrogenase 10)
- SAXO2 (stabilizer of axonemal microtubules 2)
- MAP3K12 (mitogen-activated protein kinase kinase kinase 12)
- CLN3 (CLN3 lysosomal/endosomal transmembrane protein, battenin)
- SOAT1 (sterol O-acyltransferase 1)
- CLASP2 (cytoplasmic linker associated protein 2)
- TBL1X (transducin beta like 1 X-linked)
- IFFO2 (intermediate filament family orphan 2)
- RSL1D1 (ribosomal L1 domain containing 1)
- NUP214 (nucleoporin 214)
- GNAS (GNAS complex locus)
- PELI1 (pellino E3 ubiquitin protein ligase 1)
- SMC6 (structural maintenance of chromosomes 6)
- IFNA21 (interferon alpha 21)
- CACNA1A (calcium voltage-gated channel subunit alpha1 A)
- LRRC3 (leucine rich repeat containing 3)
- GALNTL6 (polypeptide N-acetylgalactosaminyltransferase like 6)
- PPP1R9A (protein phosphatase 1 regulatory subunit 9A)
- CNOT4 (CCR4-NOT transcription complex subunit 4)
- SLC6A1 (solute carrier family 6 member 1)
- FZD4 (frizzled class receptor 4)
- MRPL48 (mitochondrial ribosomal protein L48)
- FBXO22 (F-box protein 22)
- EFNB2 (ephrin B2)
- PIWIL2 (piwi like RNA-mediated gene silencing 2)
- SF3B6 (splicing factor 3b subunit 6)
- SLF1 (SMC5/6 complex localization factor 1)
- CDADC1 (cytidine and dCMP deaminase domain containing 1)
- SESN2 (sestrin 2)
- BTBD19 (BTB domain containing 19)
